CPC003 HA1E 6H-scriptaid-10.0
Homo sapiens, Enrichr library LINCS L1000 Chem Pert

Set type: genes differentially expressed after treatment with a drug or compound
Resource: https://clue.io/

Up-regulated or higher (153):
ABI2, ACTL7A, ADAMTS8, ADCK2, ADCY9, AFF1, AGRN, AHCYL2, AKAP9, ALMS1, ALOX15, ANKRA2, ANXA11, AOX1, APEH, APLNR, APOBEC3A, APOE, ARFGAP1, ARHGAP33, ARHGAP35, ARID1A, ASRGL1, ATF5, ATP6V0A1,
ATP6V0A2, ATP6V1F, ATXN10, AURKA, B9D1, BTF3P11, C2CD2L, C6orf120, CACNB2, CAPG, CBLL1, CCDC144A, CCNA1, CCND2, CDS2, CEP170, CFH, CHCHD7, CHRDL1, CMPK1, CNOT3, CNOT8, COCH, COL18A1, COPS7B,
COPS8, COPZ2, CPED1, CPNE3, CPNE6, CPOX, CYP11A1, CYP1A2, CYP2E1, DAP, DDX52, DKC1, DMTN, DPF2, DR1, DRD1, DST, EN1, ENDOU, ETAA1, FERMT2, FKBP3, FRMPD1, FUT1, GABRA6,
GALNT3, GHR, GNAI3, GOLGA1, GRN, GSC2, GYG2, HNRNPH2, HNRNPL, HSPH1, IFI44L, IFT81, IGHM, IGSF3, IL16, IL17RC, IMPG1, IREB2, ITCH, ITGA8, ITGB3, ITPK1, KAZN, KCNN4, KIF15,
KIF17, KIR3DL1, KRIT1, LHCGR, LHFPL6, MAP3K4, MIF, NABP2, NAXD, NOTCH1, NPTN, NR0B1, NR0B2, NR2F6, NRG1, NRSN2, NUBP2, NUDCD3, NVL, OAT, OR1D2, PATJ, PGM1, PLS1, PNLIPRP2,
POGLUT2, PPT1, PRDX3, PROS1, PSEN1, PTPRC, PTPRO, RARB, RASA1, RETREG2, RIPOR1, RNH1, ST3GAL6, SYNRG, TAF4, TAF9B, TCP10L3, TDRD3, TEDC2, TMEM97, TRIM2, UBE2C, WASHC3, WSB1, ZNF586,
ZNF821, ZNF83, ZNF862

Down-regulated or lower (106):
BRD4 AP3D1 CCHCR1 HMCES CDKN1C JMJD6 NTRK2 B3GALT1 SH3BP5 SMNDC1 CCDC186 CISD1 ACYP2 CCL5 PRKAR1B AIMP2 CASP3 RFX5 ADGRE3 AASDHPPT CAMSAP1 GAA EXOSC4 EIF4A1 EHMT1
BCLAF1 CAPZB CTRL CPEB3 HAVCR1 TOP2A ATP2B3 FDFT1 ARHGAP25 DTNA RECK MNAT1 CYP2A7P1 BOP1 LYRM1 OXA1L DMAC2L ADD3 CYLD PCM1 CRHR2 ARL3 BBS4 LINC00597 SFN
CENPM CREB3L1 ASPN DYRK1B HLA-DMA AMD1 BAHCC1 DNAI2 CD7 MTCL1 HSD17B11 RAC2 TMCO1 GGCX NUS1P3 AZIN1 CSPG5 KDM3A CYFIP2 PTPN1 DOK4 ARID5B BLK DDX3X PAFAH1B1
CDHR5 CD28 TP53BP1 RBPMS ZNF395 CALML5 ACTR2 CDK5RAP3 GET1 DAXX ATP6V0E2 ADM GUF1 NCK2 GTF2H5 CD52 ALX3 MYL9 NPR2 MAPKAPK2 TCERG1 REG1CP METRN NMT1 GHITM
DNAH9 EIF4G1 JPT2 DCAF8 FAIM NOSIP
